Gene set: IL25
Species: Homo sapiens
Database: Enrichr library LINCS L1000 CRISPR KO Consensus Sigs
Set type: genes differentially expressed after knockdown, knockout, mutation or overexpression of the named gene
Resource: https://maayanlab.cloud/sigcom-lincs/#/Download

Up-regulated or higher (247):
ABCA2, ABCC5, ACKR3, ACO1, ADCY9, ADGRG6, AFP, AHNAK2, AHSG, AKR7A2, ALB, ALDH4A1, ALDOB, AMBP, AMOTL2, ANPEP, APOA2, APOB, APOH, ARHGAP29, ATP1A1, ATP8B1, BCAM, BLNK, CA12,
CASP2, CBX5, CBX6, CCNF, CDC25B, CDC42BPA, CDC42EP3, CDC7, CDCA4, CDKN2C, CDR2L, CEBPA, CELSR1, CIT, CLC, CLEC1B, COBLL1, COL5A1, COL6A2, COL6A3, COL9A2, COLEC12, CPE, CRYBG1, CTBP1,
CTBP2, CTIF, CUEDC1, DCXR, DEFB1, DEGS1, DPYSL2, DPYSL3, ECM1, EHD2, ELN, ENC1, ENPP1, EPB41L4B, EPHX1, ERLIN1, ESR1, FAAP100, FADS1, FBLN1, FBP1, FEN1, FGFR3, FLNA, FOXD1,
FST, FTH1, FXYD2, G0S2, GAA, GAS1, GBE1, GCHFR, GGTLC1, GPC1, GPRC5C, GPSM2, GPX3, GRAMD1C, GSTM3, GTSE1, HAL, HELLS, HLTF, HNRNPH3, HOXC10, HS2ST1, HTRA1, ID1, IDH2,
IGFBP1, IGFBP5, IGSF3, IL1R1, IMPA2, INSIG1, INTS1, IPO13, ITGA2B, ITGAE, JAG2, KANK1, KAZN, KCTD12, KDM5D, KIAA0930, KIF11, KLK11, LAMA5, LAMB1, LAMP5, LOXL2, LPAR2, LRRC15, LTBP3,
LYPD1, MANSC1, MAT2A, MDC1, MECOM, MEIS1, MEIS2, METRN, MGLL, MMP1, MN1, MOK, MPRIP, MRC2, MSANTD2, MYBL1, NACC2, NBEAL2, NDRG1, NEMP1, NFATC3, NMU, NOTCH1, NOTCH2, NPTX2,
NR2F1, NSD2, NTS, NUP210, NVL, NXN, P3H2, PAPSS2, PBX3, PCOLCE, PCSK1N, PDE9A, PDGFC, PDGFRA, PDLIM7, PDZD8, PEG10, PFKFB3, PHC2, PHGDH, PIAS3, PKD2, PKM, PLD3, PLEKHM1,
PLLP, PLXNB2, PPP1R13B, PPP1R1A, PPP1R3C, PRKAR2B, PRKCA, PRKCI, PRPF4, PRRC2A, PTGS1, PTGS2, PTK2, PTK2B, PTPN13, PTPN3, PVALB, RBP4, REEP1, RIPK4, RPS4Y1, RRAGA, SAR1A, SCAMP4, SCGB2A1,
SDC4, SERPINE2, SGCE, SH3TC1, SHB, SLC37A4, SLC39A8, SLC3A1, SLC7A8, SMAD6, SMYD3, SOX9, SQOR, SRPX, SSBP2, STEAP3, STK39, STXBP2, TEX30, TF, TFPI2, TGFB1, TIMM22, TLE2, TLN1,
TMEM164, TMT1A, TNFAIP6, TOB1, TOMM34, TPSAB1, TPSB2, TRAPPC4, TROAP, TTR, TUBGCP3, TWIST1, TXLNA, VCL, VKORC1, VNN1, VTCN1, WASF1, WNT5A, YKT6, ZFP36L1, ZNF329

Down-regulated or lower (246):
ABCB1, ABCG2, ACTA1, ACTC1, ACTN2, ADAM10, ADAMTS5, AIM2, AKAP12, AKAP8, ALDH1A1, ALG8, AMDHD2, APEX1, APOD, ARL14, ARPP19, ATG5, ATP8B4, BAG2, BCL2A1, C1QA, C1QB, C1S, CACNB2,
CAP2, CAPN3, CASP10, CCL4, CCN3, CCNB1IP1, CCR7, CCT4, CD163, CD200, CD53, CD55, CD59, CD93, CDH18, CEACAM1, CH25H, CHGB, CHI3L2, CHPT1, CHRNA1, CLCA1, CLCA4, CLDN7, COCH,
COG5, CREM, CRYAB, CSGALNACT1, CSRP3, CTNNA2, CTSS, CXCL10, CXCL12, CXCL13, CYTIP, DCLK1, DEPTOR, DNAJB9, DNAJC12, DNM1L, DRC9, DSP, DST, DTNA, DUSP5, DYNC1I1, EDN3, EDNRB, EFHD1,
EGR3, ELOVL5, ENPP2, ENTPD1, ERGIC2, ETNK1, EZR, F13A1, FABP7, FADD, FAR2, FCGBP, FGF13, FGF9, FHL2, FKBP11, FNDC3B, FOSL2, FXYD3, FYB1, GAB2, GIMAP4, GIMAP5, GIMAP6, GMPR2,
GNA13, GOLGA8A, GPA33, GPD1L, GTF3C3, GYPC, GZMA, GZMK, HBP1, HCLS1, HEPH, HEY2, HLA-DPB1, HLA-DQA1, HLA-DRA, HMOX1, HNMT, HPGD, HSP90AA1, HSPB8, HSPH1, HTATIP2, IFI27, IFNGR1, IKBKE,
IKZF1, IL1R2, IL27RA, IL2RB, IL32, INHBA, IRS2, ISG20, ITK, JCHAIN, KLF2, KLF6, KLHL24, KPNA4, KRAS, KRT20, KRT7, LAMC2, LANCL2, LASP1, LRRN3, LTF, LUM, LXN, LY6D,
LY96, MAGEA1, MAGEA12, MAGEA3, MAGEA4, MAGEA6, ME1, MET, MGAT4A, MMP12, MRPS28, MS4A6A, MSX1, MTUS1, MUC2, MYBPC1, MYH3, MYOZ2, NES, NKG7, NMD3, NMI, NRCAM, OLFM4, OXA1L,
P2RY14, PBXIP1, PDE4B, PDK4, PHYH, PLA2G2A, PLP1, PLPP1, PMAIP1, POLD4, POLG2, POSTN, POU2AF1, PRF1, PRSS23, PRTN3, PTP4A1, PUF60, RARRES1, REEP5, RELB, RHOA, RSRC2, S100A7, S100B,
SELENOT, SELL, SERPINB9, SIAH2, SINHCAF, SLC26A3, SLC2A5, SLN, SMPDL3A, SMPX, SNAP25, SPARCL1, SPINK4, SPTBN1, SSX1, STAP1, STMN2, SULT1B1, SYTL2, TAC1, TACSTD2, TARP, TBX3, TCIM, TFF1,
TGM2, TLR4, TMEM135, TMEM176A, TMEM176B, TNFAIP3, TNFSF10, TNNC1, TNNC2, TPD52L1, TRAF3IP2, TRH, TTN, UCHL1, UGP2, VSNL1, WFDC2, YAF2, YBX3, ZNF195, ZNF277
